Gene set: FCAMR
Species: Homo sapiens
Database: Harmonizome dataset LINCS L1000 CMAP CRISPR Knockout Consensus Signatures
Description: Fc receptor, IgA, IgM, high affinity.  (NCBI Entrez Gene Database, 83953)
Link: https://ncbi.nlm.nih.gov/gene/83953
Set type: gene perturbation
Association: gene-gene associations by differential expression of gene A following perturbation of gene B
Measurement: gene expression by L1000 assay

Increased expression (249):
PCNA, STC2, CSTA, S100P, NQO1, LTF, KAZN, MID1, SOX9, AKR1C3, MAGEA3, SERPINB2, SERPINA1, LYZ, NID2, RGS1, LIMCH1, AKR1B10, GNA11, AOPEP, COXFA4L2, AKR1C2, TGFBI, RIN2, ZMIZ1,
FOSB, FXYD3, TFRC, P3H2, PTPRK, COL1A2, FGFR3, MNDA, CA12, VEGFA, BTBD3, S100A12, AKR1C1, RPS4Y1, ALOX5AP, CHMP4A, BCAS1, UTP14A, CXCL8, PSCA, KYNU, SCAND1, CYP4B1, TRIM16, AKAP12,
RXYLT1, UGT2B28, RNF167, NUPR1, TBX2, LCN2, PIR, MUC5AC, JUP, CITED2, BGN, KRT17, TPPP3, PMP22, TRIB3, JAG1, MAST4, CSGALNACT1, GYG1, MET, IGLL1, WNT5A, AKAP1, GPX2, SMYD2,
PLBD1, NXT1, AK1, KRT13, IL1RN, TP63, KRT16, SLC4A4, AFP, SNX7, PTPRM, COG7, MYOF, CTNNAL1, HSPA1A, ASNS, COL21A1, MGAM, TPD52L1, MLPH, ACOT9, DEFA4, PLK2, DKK1, CLEC11A,
MKKS, EYA2, BIRC2, MUC5B, PPP1R3C, TMEM230, AGR2, ALOX5, NHERF1, STEAP1, COL6A3, PPP2R5E, GJA1, ITGB4, NBEA, SLC2A1, BCAS3, ALDH1A1, IKBKE, PYCARD, FPR1, ADAMTS1, CA2, SLC7A11, S100A9,
DIPK1A, MTCL1, CIB1, TCTA, ABCC5, RNASE3, TOM1L1, TNFAIP2, ADM, C5AR1, SLC14A1, KRT19, TSPO, MAF, DDX42, NDRG1, PCOLCE, PANK2, AHSG, ANPEP, WFDC1, NTS, ROBO1, COPZ1, PLPP3,
FGG, TOX3, FERMT1, NMRK1, NME5, BPI, MID1IP1, WFDC2, SPINT2, CLEC7A, KRT14, SMS, CCNB1IP1, TM4SF1, IFRD1, SLC22A4, RRBP1, GSTM3, BDNF, EDN1, LGALS2, PLOD2, ELP1, SLC38A1, CDKN2A,
RBBP7, BASP1, DNAJA3, PON2, MMP9, PPIC, AZU1, APOBEC3B, FIS1, DSTN, ABCC4, ALDH3A1, ABCC1, SULT1C2, FOXC1, LARP6, SLPI, DHRS3, SEMA3F, BID, PRUNE2, NSFL1C, ACKR3, ELANE, APOBEC3G,
GPRC5C, TAX1BP3, CUX1, ARHGEF28, BIRC3, RETREG1, FCGBP, DEFB1, MAP1B, SNX5, PTGS2, TBL1X, PHLDA1, KCNJ16, PIN1, TSPAN7, LRRC17, TTN, ERGIC3, EXT1, MAP1A, SLC25A13, SNCA, ZMYND8, CP,
PLCB4, PDZRN3, MANSC1, PGD, SLC44A4, COBL, LIMK2, DDRGK1, CST3, ACD, GSS, DYNLT3, HMGCS2, UST, EPB41L1, EIF6, ORM1, PRDX2, VEGFC, MYL4, THBD, LONP2, PPFIBP2, MYLIP

Decreased expression (249):
GNAS, APOD, ADH1B, CXCL14, PELI1, FABP4, WASHC4, SLC5A6, KIF14, TAGLN2, GAL, XIC, LCP1, SCG5, TMEM158, E2F2, TUBB2B, SFRP4, PODXL, OSBPL8, G3BP1, LMO3, REG3A, SPON1, HOPX,
CADM1, ZFP36L2, SERPING1, CLDN3, MAP7, TGFBR3, SCGB2A2, REG1B, S100A10, LINC00623, SELENOP, PCSK1, MEN1, NKX2-1, SLCO4A1, GPR88, BLTP2, IGF1, CHEK1, FKBP5, COL10A1, PTGIS, PROM1, TIMP3, PRKD3,
ANKS1B, LPIN1, PSAP, CD8A, CTSZ, PRKAR2B, ACAA2, SWAP70, TSPAN13, SLC1A1, MREG, PDZD2, BCAT1, PCSK1N, EIF5, CCDC86, IFITM1, DNMT3B, RARRES2, SFRP1, SOX11, CASP10, DPYSL3, TSPYL5, CNR1,
ABCA8, CRYBG1, OXTR, TMEM176B, GTF2H2B, GAS1, ZNF165, TXNIP, SLC16A1, SLC43A3, PCDH8, L1TD1, MYO1C, SPARCL1, RAB11FIP1, FABP7, IFIH1, GCG, FOXO1, RRAS2, ZW10, ME2, TPD52, FKBP11, CRABP2,
SLC1A3, CD52, IFI16, BPHL, CLIC5, PLA2G2A, ADIPOQ, CST1, FAM30A, DLST, ITSN1, DHCR7, DPP4, MCL1, EPHB3, CRABP1, PRSS8, FZD3, PLTP, BACH2, EXOC5, ANXA5, CALB1, TRIM22, ID2,
SCD, MRPL36, STIP1, CMAHP, TUBB2A, GEM, CD99, RNASE1, ECM1, ZNF281, GPM6B, CHRDL1, PLAU, GANAB, PPP1R1A, MEX3C, INSM1, EMP1, CD81, PEA15, TRIM36, EGR3, IGFBP2, ETS2, SALL2,
HOXB6, ACTB, ZNF22, U2AF1, ESD, ABCB1, BEX3, DEGS1, HNRNPAB, HLA-B, CALCA, RIGI, RHOH, CCT5, ITGB1BP1, THBS1, NKAPD1, RFWD3, SLC12A7, COMP, MCOLN1, RDX, HSD17B6, NDFIP1, TFDP1,
PDGFA, MALL, CR2, YBX3, GIMAP5, MAP3K9, CCND2, MELK, MSMO1, SV2C, CALML5, COL11A1, ATP8B4, TMED9, MSL1, PAGE4, PPP2R1B, BORA, PTGER3, GNAL, AREG, ANP32E, APH1A, MEOX2, ECHDC3,
SORBS3, YES1, FDX1, RBMS1, ZDHHC11, IFITM3, SMPDL3B, TXNDC9, RGS17, PLIN2, MME, IL27RA, ASCL1, PRKAR1A, AGO2, REXO2, HS2ST1, PDIA6, MERTK, PON3, GFPT2, EGR2, TM7SF2, MDFIC, RAD23B,
NAALAD2, GPR37, CDC6, MFNG, MCM10, RETREG3, DCN, CD1E, LEFTY1, CPVL, TMEM176A, GREB1, SEZ6L2, MT1X, EIF5B, VTCN1, DEFA5, APLP2, DIRAS3, SMAD4, ERH, ST14, ALDOB, SLC25A3
